Organism: Homo sapiens
Source: Enrichr library LINCS L1000 Chem Pert
Set type: genes differentially expressed after treatment with a drug or compound
Resource: https://clue.io/

Up-regulated or higher (17):
- ADH5 (alcohol dehydrogenase 5 (class III), chi polypeptide)
- FKBP14 (FKBP prolyl isomerase 14)
- PSMD10 (proteasome 26S subunit, non-ATPase 10)
- ITPR1 (inositol 1,4,5-trisphosphate receptor type 1)
- ALDH18A1 (aldehyde dehydrogenase 18 family member A1)
- ITGBL1 (integrin subunit beta like 1)
- TFEB (transcription factor EB)
- FOXF1 (forkhead box F1)
- LCK (LCK proto-oncogene, Src family tyrosine kinase)
- LOC100507009
- TBC1D1 (TBC1 domain family member 1)
- BAIAP2 (BAR/IMD domain containing adaptor protein 2)
- ZKSCAN5 (zinc finger with KRAB and SCAN domains 5)
- IDUA (alpha-L-iduronidase)
- GYS1 (glycogen synthase 1)
- TDRD3 (tudor domain containing 3)
- PLCE1 (phospholipase C epsilon 1)

Down-regulated or lower (45):
AGXT, AKT1, ALDH4A1, ANK2, ARID4B, ATP9B, BCR, CAPN10, CD207, CD7, CDK16, CDKN2D, CHEK1, CIRBP, CNTLN, DDX19A, DLEC1, DLGAP1, DOCK6, DUSP4, EDA2R, EPB41L1, ESRRA, FAS, FFAR2,
FUBP1, GFPT1, GOLGB1, GTPBP4, HDC, IL6ST, KHDC4, LSR, MAPKAPK5, METRN, MRPS16, NALF2, NPR2, NTRK2, PIN1, PPP1R7, RAI14, RPL18, TSEN2, WIPI1

Set: CPC017 NPC 24H-flunarizine dihydrochloride-10.0
